Organism: Rattus norvegicus
Source: Enrichr library DrugMatrix
Set type: genes differentially expressed in rat or human cells and tissues after a compound
Resource: https://ntp.niehs.nih.gov/drugmatrix/

Up-regulated or higher (337):
RGD1563521, Lypla2, Rsl1d1, Rpl32, Tmem223, Ppp2r1b, Rbbp7, Gstm1, Cdk20, Ostf1, Rps17, Hnrnpm, Emc10, Rps15, Polr2f, Ssr2, Ipo7, Nxt1, Manf, Comt, Fbl, Myh9, Shmt2, Psma6, Pnp,
Rhoc, Plpp2, Npc2, Rbm39, Rps19, Cnih4, Psma1, Cuta, Mgp, Mrpl17, Rps10, Ivns1abp, Sdf4, Itm2c, Gpx2, Nop58, Col4a1, Tnc, Rab5if, Cbfb, Rfk, Gipc1, Cdc42, Rexo2, Psmd2,
Mrfap1, Rpl6, Spp1, Uba2, Odc1, Sod1, Popdc2, Tcp1, Psmb3, Ndfip1, Rps8, Ran, Trim27, Sparc, Itpa, Bzw1, Hprt1, Snrpel1, Psmc1, Tuba1b, Tpm4, Adss2, Ppp1cb, Sec23b, Adora3,
Eef1b2, Pdia3, Mrps30, Ankrd13c, Adamts1, Zc3h15-ps3, Anxa1, Yars1, Sfpq, Tmed9, Flna, Sorbs1, Ephx1, Dpp7, Rps5, Rheb, Txnip, Ctsd, Prps1, Akt1, Ctsl, Cnn3, Lcn2, Rfc3, Anapc2,
C5h1orf210, Acta2, C1qb, Mrpl28, Gspt1, Psmc2, Ppp2cb, Gars1, Rab11b, Emc3, Snrpb, Nap1l1, Nme2, Uso1, Bri3, Ldhal1, Sae1, Akr7a3, Nedd4, Rbm3, Wdr1, Usp14, Gpat4, Rpl39, Ndufb8,
Rpl12, Nomo1, Prr13, Skap2, Ppp3r1, Klf6, Smim7, Arl2bp, Gda, Tarbp2, Acsl4, Ctbp1, Rps11, Ugdh, C1qbp, RGD1561181, Pmpca, Timm13, Tes, Rbm8a, Lsm5, Col18a1, Serpina10, Eif3h, Fam98a,
Sec11a, Rps3a, Hmgn3, Rpl29, Nek6, Actl6a, Psma4, Macroh2a1, Fam120a, Rpl10a, Rpl10, Dnttip2, Pitpnb, Fgf9, Jtb, Gpx3, Slc38a2, Akr1b15, Gsta2, Itgb1, Cxcl16, Rbis, Pgam1, Acyp1, Cryab,
Eif3g, Rab6a, Clu, Hmgb2, Ybx1, Kdelr2, Memo1, Ndufb11, Rab11a, Cr1l, Phb2, Gstp1, Cd63, Rps6, Ltbp4, Babam2, Rpsa, Tubb4b, Septin2, Prkci, Dusp3, Eif2s2, Rack1, Gpnmb, Hnrnpa1,
Cdh1, Psmb7, Cfl1, Wfdc2, Kcna2, Csrp1, Btf3, Rrm1, Psmc4, Fkbp1a, Xylb, Spcs3, Pcbp1, Fbxw5, P4hb, Pon2, Rps20, Rarres2, Tsc22d1, Bex3, Dstn, Hspa8, C1h11orf58, Cdv3l1, S100a16,
Stmn1, Kti12, Hnrnpk, C1qc, Plrg1, Col6a1, Tagln2, Fth1, Rad23b, Ggh, Epcam, Col6a3, Trir, Polr2g, Ppa1, Sdcbp, Nedd8, Irak1, Vim, Stat3, Eef1g, Cdipt, Ndrg1, Eif4g2, Enc1,
Anxa5, Wsb2, Sh3bgrl3, Rtl8a, Dusp11, Litaf, Calm2, Etf1, Tyrobp, Havcr1, Ldha, Tagln, Wdr12, Psmb10, Tpm2, Psma5, Tfrc, Smtnl2, Ybx3, Mrto4, Dnajc9, Psmd5, Tmem43, Slc31a2, Ola1,
Lgals3, Mrps7, Plec, Mgst1, Nsun2, Arl6ip5, Eif4a1, Plac8, Fgl2, Carhsp1, Selenow, Guk1, Usp5, Dync1i2, Ap2m1, UGT1A6, Srm, Tmed2, Eif2s1, Bzw2, Psme1, Cdk1, Tmed10, Trim28, Cops4,
Lyar, Tubb5, Rnps1, Dynll1, Fen1, Eif4e, Hspa5, Xpo1, Lig1, Zwint, Srxn1, Prdx1, Txn1, Serpina3n, Vdac3, Tmem50a, Rpl23, Rpl21, Vmp1, Psma2, Tnfrsf12a, Ntmt1, Atp5mf, Hmgn1, Tmem252,
Dus1l, Cyb5a, Ywhah, Pttg1ip, Glod5, Raly, Vdac2, Pgk1, Rab11fip5, Eif5, Nqo1, Immt

Down-regulated or lower (263):
Aadat, Abhd14a, Abhd14b, Abhd17c, Acaa1b, Acaa2, Acadm, Acadvl, Acat1, Acox1, Acsm2, Acss2, Acy1, Adi1, Auh, Agxt2, Aifm1, Ak3, Akr1a1, Alcam, Aldh6a1, Amacr, Anpep, Apcs, Aspa,
Aspg, Atp1b1, Atp5f1a, Atp5f1c, Atp5f1d, Atp5mc1, Atp5mc3, Atp5pb, Atp5po, Atp6v0e2, Atp6v1a, Atp6v1c1, Bach1, Bckdhb, Bdh2, Bkgd, C13h1orf115, C18h18orf32, Calb1, Calml4, Camk2n1, Cd74, Cdo1, Cela1, Ces1c,
Chd1l, Chpt1, Chtopl1, Cisd1, Cisd3, Clp1, Clpx, Cltrn, Cmbl, Cndp1, Coa5, Cox7b, Cpeb4, Crtap, Crym, Cryz, Ctdsp1, Cth, Cxcl12, Cxxc5, Cycs, Cyp2e1, Dao, Dcxr, Ddc,
Defb1, Dgkg, Dhtkd1, Diaph1, Dio1, Dpp4, Dpys, Dram2, Dusp7, Echs1, Eci3, Egf, Ehhadh, Enpep, Esd, Espn, Ethe1, Fahd1, Fahd2a, Fbln5, Fbp1, Fmc1, Fmo1, Fmo3, Fn3k,
Folr1, Fuom, Fxyd2, G0s2, G6pc1, Galm, Galnt11, Gamt, Gatm, Gc, Gchfr, Gclc, Ghdc, Glb1, Glul, Glyatl2, Gnmt, Gprc5c, Grhpr, Gss, Gsta3, Gstt3, Gucy1b2, Haao, Hacl1,
Hand1, Hao2, Hbs1l, Hibadh, Hnmt, Hoga1, Hsd11b2, Hspe1, Iah1, Id2, Idh3g, Igfbp3, Igfbp5, Igsf11, Inmt, Isoc2b, Isyna1, Kgd4, Khk, Kiaa1191, Kifbp, Kifc1, Klk1b3, Kmo, Lactb2,
Lamtor1, Larp4b, Ldhd, Lhpp, LOC103690178, LOC690109, Lrp2, Lrpap1, Macrod1, Maf, Manba, Marchf6, Mavs, Mccc1, Mcee, Mcrip2, Mdh1, Mpc1, Mpnd, Mpst, Mrpl15, Mrpl16, Msrb1, Mtarc2, Nat8f3,
Ncbp1, Ndufa3, Ndufb10, Ndufb5, Ndufs7, Nipsnap1, Nit1, Nit2, Nlrp6, Nnt, Npm1, Nrep, Nudt4, Oplah, Osgin1, Pabir1, Pah, Pbld1, Pccb, Pck1, Pdcd6ip, Pdcd7, Ppp1r1a, Prodh2, Prph,
Prss8, Psmc5, Psme2, Psph, Ptgds, Pth2r, PTHR1, Pts, Pxmp2, Pyroxd2, Rab29, Retsat, Rida, Rnf5, RT1-Da, S100a1, S100a4, Sar1b, Sat2, Scnm1, Scoc, Sdhb, Sdhd, Selenop, Sert1,
Sesn1, Slc17a5, Slc22a12, Slc22a2, Slc25a10, Slc25a30, Slc2a5, Slc37a4, Slc39a8, Slc3a1, Slc4a4, Slc6a18, Slc7a12, Slco1a1, Slco1a8, Smad5, Sostdc1, Spp2, Stmp1, Sult1c2a, Tcea3, Tff3, Thada, Thnsl2, Tmem205,
Tmem256, Tmlhe, Trappc6a, Tst, Uap1l1, Ube2l3, Ubl3, Umod, Upb1, Uqcrc2, Vegfa, Vrk3, Ypel3

Gene list: Allopurinol-175 mg/kg in Corn Oil-Rat-Kidney-1d
